Indomethacin
Homo sapiens, Enrichr library Proteomics Drug Atlas 2023

Set type: proteins whose abundance changes after treatment with a compound
Resource: https://www.nature.com/articles/s41587-022-01539-0

Up-regulated or higher (141):
- AMN1 (antagonist of mitotic exit network 1 homolog)
- SEPTIN4 (septin 4)
- CFAP97 (cilia and flagella associated protein 97)
- SYN2 (synapsin II)
- BORA (BORA aurora kinase A activator)
- TYK2 (tyrosine kinase 2)
- IDI1 (isopentenyl-diphosphate delta isomerase 1)
- RAB11A (RAB11A, member RAS oncogene family)
- GON7 (GON7 subunit of KEOPS complex)
- RNF170 (ring finger protein 170)
- TUBD1 (tubulin delta 1)
- TRAPPC2L (trafficking protein particle complex subunit 2L)
- LGALSL (galectin like)
- ZNF367 (zinc finger protein 367)
- UGCG (UDP-glucose ceramide glucosyltransferase)
- SPATA7 (spermatogenesis associated 7)
- SRXN1 (sulfiredoxin 1)
- TRO (trophinin)
- SLC38A7 (solute carrier family 38 member 7)
- ARHGEF39 (Rho guanine nucleotide exchange factor 39)
- ERMARD (ER membrane associated RNA degradation)
- TPK1 (thiamin pyrophosphokinase 1)
- ZNF395 (zinc finger protein 395)
- TAPT1 (transmembrane anterior posterior transformation 1)
- CDK2AP1 (cyclin dependent kinase 2 associated protein 1)
- ID1 (inhibitor of DNA binding 1)
- CRPPA (CDP-L-ribitol pyrophosphorylase A)
- ZMYM6 (zinc finger MYM-type containing 6)
- SP100 (SP100 nuclear body protein)
- EHF (ETS homologous factor)
- LZTS1 (leucine zipper tumor suppressor 1)
- PML (PML nuclear body scaffold)
- METTL22 (methyltransferase 22, Kin17 lysine)
- EIF5A2 (eukaryotic translation initiation factor 5A2)
- JUN (Jun proto-oncogene, AP-1 transcription factor subunit)
- KDM4C (lysine demethylase 4C)
- GRAMD1A (GRAM domain containing 1A)
- AOC1 (amine oxidase copper containing 1)
- ZNF12 (zinc finger protein 12)
- SLC1A3 (solute carrier family 1 member 3)
- PIEZO2 (piezo type mechanosensitive ion channel component 2)
- ZNF480 (zinc finger protein 480)
- FADS1 (fatty acid desaturase 1)
- CYP27B1 (cytochrome P450 family 27 subfamily B member 1)
- TGFBR3 (transforming growth factor beta receptor 3)
- SNRPG (small nuclear ribonucleoprotein polypeptide G)
- MSH5 (mutS homolog 5)
- PIMREG (PICALM interacting mitotic regulator)
- ZFP62 (ZFP62 zinc finger protein)
- SPATA2L (spermatogenesis associated 2 like)
- COA5 (cytochrome c oxidase assembly factor 5)
- LTN1 (listerin E3 ubiquitin protein ligase 1)
- GREB1 (growth regulating estrogen receptor binding 1)
- YAP1 (Yes1 associated transcriptional regulator)
- HNRNPA1 (heterogeneous nuclear ribonucleoprotein A1)
- CLASP2 (cytoplasmic linker associated protein 2)
- SCD5 (stearoyl-CoA desaturase 5)
- SSNA1 (SS nuclear autoantigen 1)
- MAST3 (microtubule associated serine/threonine kinase 3)
- HNRNPU (heterogeneous nuclear ribonucleoprotein U)
- FAM124A (family with sequence similarity 124 member A)
- ONECUT3 (one cut homeobox 3)
- SORT1 (sortilin 1)
- RASGRP2 (RAS guanyl releasing protein 2)
- COX5A (cytochrome c oxidase subunit 5A)
- SREBF1 (sterol regulatory element binding transcription factor 1)
- RPL35A (ribosomal protein L35a)
- TDRD9 (tudor domain containing 9)
- CMPK2 (cytidine/uridine monophosphate kinase 2)
- PSMD4 (proteasome 26S subunit ubiquitin receptor, non-ATPase 4)
- XTBD1 (XRN2 binding domain containing 1)
- GATC (glutamyl-tRNA amidotransferase subunit C)
- JDP2 (Jun dimerization protein 2)
- ATAD3B (ATPase family AAA domain containing 3B)
- ART5 (ADP-ribosyltransferase 5)
- CRCP (CGRP receptor component)
- CREG1 (cellular repressor of E1A stimulated genes 1)
- MAP3K20 (mitogen-activated protein kinase kinase kinase 20)
- GTF2A1 (general transcription factor IIA subunit 1)
- CHRD (chordin)
- ZNF264 (zinc finger protein 264)
- MIGA2 (mitoguardin 2)
- RPL26 (ribosomal protein L26)
- MSMO1 (methylsterol monooxygenase 1)
- PCSK9 (proprotein convertase subtilisin/kexin type 9)
- LYRM2 (LYR motif containing 2)
- TECR (trans-2,3-enoyl-CoA reductase)
- CPTP (ceramide-1-phosphate transfer protein)
- ATP23 (ATP23 metallopeptidase and ATP synthase assembly factor homolog)
- PPCDC (phosphopantothenoylcysteine decarboxylase)
- LRRC7 (leucine rich repeat containing 7)
- SRRM1 (serine and arginine repetitive matrix 1)
- MYL12B (myosin light chain 12B)
- KRIT1 (KRIT1 ankyrin repeat containing)
- CLTA (clathrin light chain A)
- HSCB (HscB mitochondrial iron-sulfur cluster cochaperone)
- HMGCS1 (3-hydroxy-3-methylglutaryl-CoA synthase 1)
- MPHOSPH9 (M-phase phosphoprotein 9)
- RASSF2 (Ras association domain family member 2)
- RPS27L (ribosomal protein S27 like)
- PHYH (phytanoyl-CoA 2-hydroxylase)
- GAREM1 (GRB2 associated regulator of MAPK1 subtype 1)
- EMB (embigin)
- ANKEF1 (ankyrin repeat and EF-hand domain containing 1)
- GPATCH4 (G-patch domain containing 4 (gene/pseudogene))
- CDCA4 (cell division cycle associated 4)
- AMMECR1 (AMMECR nuclear protein 1)
- OTX1 (orthodenticle homeobox 1)
- ACIN1 (apoptotic chromatin condensation inducer 1)
- TMEM97 (transmembrane protein 97)
- RPL22 (ribosomal protein L22)
- RPE (ribulose-5-phosphate-3-epimerase)
- FLII (FLII actin remodeling protein)
- B3GNT2 (UDP-GlcNAc:betaGal beta-1,3-N-acetylglucosaminyltransferase 2)
- C2CD4C (C2 calcium dependent domain containing 4C)
- ZNF431 (zinc finger protein 431)
- FRMPD1 (FERM and PDZ domain containing 1)
- SMO (smoothened, frizzled class receptor)
- KANK3 (KN motif and ankyrin repeat domains 3)
- DNAH6 (dynein axonemal heavy chain 6)
- UBOX5 (U-box domain containing 5)
- SPICE1 (spindle and centriole associated protein 1)
- PLEC (plectin)
- PCNX1 (pecanex 1)
- DIXDC1 (DIX domain containing 1)
- JADE2 (jade family PHD finger 2)
- ZCRB1 (zinc finger CCHC-type and RNA binding motif containing 1)
- GSKIP (GSK3B interacting protein)
- GNG5 (G protein subunit gamma 5)
- ENOX2 (ecto-NOX disulfide-thiol exchanger 2)
- CACNB3 (calcium voltage-gated channel auxiliary subunit beta 3)
- SCD (stearoyl-CoA desaturase)
- CHPF (chondroitin polymerizing factor)
- TOX2 (TOX high mobility group box family member 2)
- HPCAL4 (hippocalcin like 4)
- RBX1 (ring-box 1)
- MAPKAPK5 (MAPK activated protein kinase 5)
- RMDN2 (regulator of microtubule dynamics 2)
- HYKK (hydroxylysine kinase)
- RBPJL (recombination signal binding protein for immunoglobulin kappa J region like)
- MICA (MHC class I polypeptide-related sequence A)

Down-regulated or lower (146):
- ABHD17C (abhydrolase domain containing 17C, depalmitoylase)
- ACOX3 (acyl-CoA oxidase 3, pristanoyl)
- ACVR2A (activin A receptor type 2A)
- AMOT (angiomotin)
- ARHGAP44 (Rho GTPase activating protein 44)
- ARL15 (ARF like GTPase 15)
- ARL4A (ARF like GTPase 4A)
- ATF3 (activating transcription factor 3)
- ATP6V1F (ATPase H+ transporting V1 subunit F)
- AXIN2 (axin 2)
- BAHD1 (bromo adjacent homology domain containing 1)
- BBS10 (Bardet-Biedl syndrome 10)
- BCL10 (BCL10 immune signaling adaptor)
- BLOC1S3 (biogenesis of lysosomal organelles complex 1 subunit 3)
- C1GALT1C1 (C1GALT1 specific chaperone 1)
- CASZ1 (castor zinc finger 1)
- CCDC158 (coiled-coil domain containing 158)
- CCNQ (cyclin Q)
- CDK10 (cyclin dependent kinase 10)
- CEP112 (centrosomal protein 112)
- CEP68 (centrosomal protein 68)
- CEP85 (centrosomal protein 85)
- COL17A1 (collagen type XVII alpha 1 chain)
- COL6A3 (collagen type VI alpha 3 chain)
- COQ4 (coenzyme Q4)
- COQ5 (coenzyme Q5, methyltransferase)
- CYB5B (cytochrome b5 type B)
- CYB5D2 (cytochrome b5 domain containing 2)
- CYP2U1 (cytochrome P450 family 2 subfamily U member 1)
- CYP4F22 (cytochrome P450 family 4 subfamily F member 22)
- DAAM1 (dishevelled associated activator of morphogenesis 1)
- DENND5A (DENN domain containing 5A)
- DMTF1 (cyclin D binding myb like transcription factor 1)
- EGR1 (early growth response 1)
- ENPP5 (ectonucleotide pyrophosphatase/phosphodiesterase family member 5)
- FAM110C (family with sequence similarity 110 member C)
- FBF1 (Fas binding factor 1)
- FUBP1 (far upstream element binding protein 1)
- GAB1 (GRB2 associated binding protein 1)
- GEMIN6 (gem nuclear organelle associated protein 6)
- GFER (growth factor, augmenter of liver regeneration)
- GLI2 (GLI family zinc finger 2)
- GPD1 (glycerol-3-phosphate dehydrogenase 1)
- GSTT2 (glutathione S-transferase theta 2 (gene/pseudogene))
- HEXIM2 (HEXIM P-TEFb complex subunit 2)
- HSPA8 (heat shock protein family A (Hsp70) member 8)
- IGFBP3 (insulin like growth factor binding protein 3)
- ITGB1 (integrin subunit beta 1)
- JPT2 (Jupiter microtubule associated homolog 2)
- KDELR2 (KDEL endoplasmic reticulum protein retention receptor 2)
- KMT2B (lysine methyltransferase 2B)
- KMT5B (lysine methyltransferase 5B)
- KRAS (KRas proto-oncogene, GTPase)
- LAMA1 (laminin subunit alpha 1)
- LEPROTL1 (leptin receptor overlapping transcript like 1)
- LIME1 (Lck interacting transmembrane adaptor 1)
- LRFN3 (leucine rich repeat and fibronectin type III domain containing 3)
- MAP3K11 (mitogen-activated protein kinase kinase kinase 11)
- MAST2 (microtubule associated serine/threonine kinase 2)
- MED4 (mediator complex subunit 4)
- MT2A (metallothionein 2A)
- NAP1L1 (nucleosome assembly protein 1 like 1)
- NCOA1 (nuclear receptor coactivator 1)
- NEB (nebulin)
- NGFR (nerve growth factor receptor)
- NIPA2 (NIPA magnesium transporter 2)
- NPHP1 (nephrocystin 1)
- NPHP3 (nephrocystin 3)
- NR1D2 (nuclear receptor subfamily 1 group D member 2)
- NR4A1 (nuclear receptor subfamily 4 group A member 1)
- NRBF2 (nuclear receptor binding factor 2)
- NSFL1C (NSFL1 cofactor)
- PCSK5 (proprotein convertase subtilisin/kexin type 5)
- PCTP (phosphatidylcholine transfer protein)
- PLEKHB2 (pleckstrin homology domain containing B2)
- PLPP3 (phospholipid phosphatase 3)
- PNPO (pyridoxamine 5'-phosphate oxidase)
- PON3 (paraoxonase 3)
- PPP1R11 (protein phosphatase 1 regulatory inhibitor subunit 11)
- PPP1R16A (protein phosphatase 1 regulatory subunit 16A)
- PPP1R2B (PPP1R2 family member B)
- PRKRIP1 (PRKR interacting protein 1)
- PSMC1 (proteasome 26S subunit, ATPase 1)
- PTK2B (protein tyrosine kinase 2 beta)
- PTTG1IP (PTTG1 interacting protein)
- RABEP2 (rabaptin, RAB GTPase binding effector protein 2)
- RAP1B (RAP1B, member of RAS oncogene family)
- RARG (retinoic acid receptor gamma)
- RCN1 (reticulocalbin 1)
- RNF130 (ring finger protein 130)
- RPP25 (ribonuclease P/MRP subunit p25)
- RUSC2 (RUN and SH3 domain containing 2)
- RWDD2B (RWD domain containing 2B)
- RYK (receptor like tyrosine kinase)
- SAMD8 (sterile alpha motif domain containing 8)
- SAMTOR (S-adenosylmethionine sensor upstream of mTORC1)
- SAXO6 (stabilizer of axonemal microtubules 6)
- SESN1 (sestrin 1)
- SIDT2 (SID1 transmembrane family member 2)
- SLC26A11 (solute carrier family 26 member 11)
- SLC37A1 (solute carrier family 37 member 1)
- SLC67A1 (solute carrier family 67 member 1)
- SOX13 (SRY-box transcription factor 13)
- SP140L (SP140 like nuclear body protein)
- SPCS1 (signal peptidase complex subunit 1)
- SPTA1 (spectrin alpha, erythrocytic 1)
- SRSF9 (serine and arginine rich splicing factor 9)
- SUMF2 (sulfatase modifying factor 2)
- SUMO2 (small ubiquitin like modifier 2)
- TBC1D14 (TBC1 domain family member 14)
- TFAP2A (transcription factor AP-2 alpha)
- TFAP4 (transcription factor AP-4)
- THAP9 (THAP domain containing 9)
- TIFA (TRAF interacting protein with forkhead associated domain)
- TMBIM6 (transmembrane BAX inhibitor motif containing 6)
- TMEM102 (transmembrane protein 102)
- TMEM129 (transmembrane protein 129, E3 ubiquitin ligase)
- TMEM160 (transmembrane protein 160)
- TMEM175 (transmembrane protein 175)
- TMEM184C (transmembrane protein 184C)
- TMEM208 (transmembrane protein 208)
- TMEM64 (transmembrane protein 64)
- TMEM9 (transmembrane protein 9)
- TMPPE (transmembrane protein with metallophosphoesterase domain)
- TP73 (tumor protein p73)
- TPM4 (tropomyosin 4)
- TRAK2 (trafficking kinesin protein 2)
- TRIM7 (tripartite motif containing 7)
- TRIP11 (thyroid hormone receptor interactor 11)
- TRMT2B (tRNA methyltransferase 2B)
- UBXN1 (UBX domain protein 1)
- WTAP (WT1 associated protein)
- XBP1 (X-box binding protein 1)
- ZBED6 (zinc finger BED-type containing 6)
- ZMAT3 (zinc finger matrin-type 3)
- ZNF114 (zinc finger protein 114)
- ZNF175 (zinc finger protein 175)
- ZNF184 (zinc finger protein 184)
- ZNF195 (zinc finger protein 195)
- ZNF362 (zinc finger protein 362)
- ZNF503 (zinc finger protein 503)
- ZNF555 (zinc finger protein 555)
- ZNF808 (zinc finger protein 808)
- ZNRF1 (zinc and ring finger 1)
- ZSCAN20 (zinc finger and SCAN domain containing 20)
- ZYX (zyxin)
